CPC006 SW480 6H-mln2238-10.0
Homo sapiens, Enrichr library LINCS L1000 Chem Pert

Set type: genes differentially expressed after treatment with a drug or compound
Resource: https://clue.io/

Up-regulated or higher (114):
- TM4SF1 (transmembrane 4 L six family member 1)
- RBKS (ribokinase)
- CD24 (CD24 molecule)
- ADD3 (adducin 3)
- ENTREP3 (endosomal transmembrane epsin interactor 3)
- ATXN10 (ataxin 10)
- CSF2RA (colony stimulating factor 2 receptor subunit alpha)
- CFDP1 (chromatin remodeling protein CFDP1)
- SMYD3 (SET and MYND domain containing 3)
- HBB (hemoglobin subunit beta)
- KNOP1 (lysine rich nucleolar protein 1)
- KNL1 (kinetochore scaffold 1)
- PRCP (prolylcarboxypeptidase)
- RPL5 (ribosomal protein L5)
- RFC2 (replication factor C subunit 2)
- FAM234B (family with sequence similarity 234 member B)
- ACAA2 (acetyl-CoA acyltransferase 2)
- TBP (TATA-box binding protein)
- KLHL27 (kelch like family member 27)
- CLU (clusterin)
- C11orf71 (chromosome 11 open reading frame 71)
- IFNA2 (interferon alpha 2)
- B4GALT4 (beta-1,4-galactosyltransferase 4)
- NRCAM (neuronal cell adhesion molecule)
- NEMP1 (nuclear envelope integral membrane protein 1)
- SLC27A3 (solute carrier family 27 member 3)
- CDYL (chromodomain Y like)
- ZNF586 (zinc finger protein 586)
- CA14 (carbonic anhydrase 14)
- IGF1R (insulin like growth factor 1 receptor)
- CDHR1 (cadherin related family member 1)
- TCF3 (transcription factor 3)
- BSPRY (B-box and SPRY domain containing)
- KDM5B (lysine demethylase 5B)
- BCLAF1 (BCL2 associated transcription factor 1)
- AKAP13 (A-kinase anchoring protein 13)
- CIZ1 (CDKN1A interacting zinc finger protein 1)
- PHGDH (phosphoglycerate dehydrogenase)
- IGFALS (insulin like growth factor binding protein acid labile subunit)
- ERGIC3 (ERGIC and golgi 3)
- GABPB1 (GA binding protein transcription factor subunit beta 1)
- MVB12B (multivesicular body subunit 12B)
- ADAM18 (ADAM metallopeptidase domain 18)
- MAIP1 (matrix AAA peptidase interacting protein 1)
- BEX4 (brain expressed X-linked 4)
- CYP2R1 (cytochrome P450 family 2 subfamily R member 1)
- ID3 (inhibitor of DNA binding 3)
- GTPBP1 (GTP binding protein 1)
- NR0B1 (nuclear receptor subfamily 0 group B member 1)
- CRTAP (cartilage associated protein)
- NREP (neuronal regeneration related protein)
- GAPDH (glyceraldehyde-3-phosphate dehydrogenase)
- DUSP26 (dual specificity phosphatase 26)
- DNMT1 (DNA methyltransferase 1)
- KRT34 (keratin 34)
- NR0B2 (nuclear receptor subfamily 0 group B member 2)
- PTMA (prothymosin alpha)
- ICMT (isoprenylcysteine carboxyl methyltransferase)
- EXOG (exo/endonuclease G)
- NCAPD3 (non-SMC condensin II complex subunit D3)
- NCK1 (NCK adaptor protein 1)
- COPS7B (COP9 signalosome subunit 7B)
- CCL25 (C-C motif chemokine ligand 25)
- KXD1 (KxDL motif containing 1)
- PPCDC (phosphopantothenoylcysteine decarboxylase)
- PPARG (peroxisome proliferator activated receptor gamma)
- ABCA1 (ATP binding cassette subfamily A member 1)
- GUF1 (GTP binding elongation factor GUF1)
- ITPKA (inositol-trisphosphate 3-kinase A)
- AOX1 (aldehyde oxidase 1)
- GRIN1 (glutamate ionotropic receptor NMDA type subunit 1)
- CRELD1 (CRELD disulfide isomerase 1)
- DNPH1 (2'-deoxynucleoside 5'-phosphate N-hydrolase 1)
- ITGB6 (integrin subunit beta 6)
- HAX1 (HCLS1 associated protein X-1)
- RB1 (RB transcriptional corepressor 1)
- DBH (dopamine beta-hydroxylase)
- ITGB5 (integrin subunit beta 5)
- KCNJ12 (potassium inwardly rectifying channel subfamily J member 12)
- SLC19A4P (solute carrier family 19 member 4, pseudogene)
- CTAGE1 (cutaneous T cell lymphoma-associated antigen 1)
- CHRNA9 (cholinergic receptor nicotinic alpha 9 subunit)
- PPP2R5D (protein phosphatase 2 regulatory subunit B'delta)
- COPS8 (COP9 signalosome subunit 8)
- GRIK1 (glutamate ionotropic receptor kainate type subunit 1)
- DICER1 (dicer 1, ribonuclease III)
- ALDH3B1 (aldehyde dehydrogenase 3 family member B1)
- ARID4B (AT-rich interaction domain 4B)
- MFNG (MFNG O-fucosylpeptide 3-beta-N-acetylglucosaminyltransferase)
- MLLT10 (MLLT10 histone lysine methyltransferase DOT1L cofactor)
- DNAH9 (dynein axonemal heavy chain 9)
- UBR7 (ubiquitin protein ligase E3 component n-recognin 7)
- CLTA (clathrin light chain A)
- CTDP1 (CTD phosphatase 1)
- DDX19A (DEAD-box helicase 19A)
- CCNG2 (cyclin G2)
- CCDC59 (coiled-coil domain containing 59)
- CES2 (carboxylesterase 2)
- MIS18A (MIS18 kinetochore protein A)
- RENBP (renin binding protein)
- HYAL4 (hyaluronidase 4)
- MELK (maternal embryonic leucine zipper kinase)
- MBNL1 (muscleblind like splicing regulator 1)
- HSP90B1 (heat shock protein 90 beta family member 1)
- CYSLTR2 (cysteinyl leukotriene receptor 2)
- CHM (CHM Rab escort protein)
- HOMER2 (homer scaffold protein 2)
- CLIP1 (CAP-Gly domain containing linker protein 1)
- CTRB2 (chymotrypsinogen B2)
- HNRNPA3 (heterogeneous nuclear ribonucleoprotein A3)
- ADRA1A (adrenoceptor alpha 1A)
- ADH5 (alcohol dehydrogenase 5 (class III), chi polypeptide)
- PTK2B (protein tyrosine kinase 2 beta)
- IL22RA1 (interleukin 22 receptor subunit alpha 1)

Down-regulated or lower (94):
ABI2, ACAT2, ADO, AGK, AKR1A1, AKR1C1, ALCAM, ALDH7A1, AP3S2, APOC4, ARHGAP35, ATF4, ATF5, ATP5PD, ATP6V1E1, BABAM2, BCKDHB, BHMT, BMP7, BRCA2, CASP10, CCDC28B, CCDC88A, CCL5, CD207,
CD6, CDH2, CEP43, CGREF1, CHD3, CHRNG, CISD1, COPB2, CRYGC, CSNK2A1, CTRL, CTSD, CTTN, CYP3A43, DDX27, DENR, DHX9, DNAJC4, DPM3, DTNB, DUSP7, EFNA4, EGLN1, EHMT1, ELF4,
EPRS1, FAM162A, FAM222B, FN3K, FOXG1, FPGS, FRMPD1, GATA3, GPR135, GRB10, H2BC5, HNRNPH2, HNRNPR, HOXD10, HSD17B12, IDH2, IKBKB, IKBKE, KDELR2, MAN2B1, MARCKS, NALF2, NCAPD2, NR3C1, NR3C2,
NRIP1, NTRK2, PIP4K2C, PLEKHH3, PPIB, PPIC, PPID, PRDM16, PRY, PTBP2, PTPN13, PTPRK, RAB11FIP2, RECK, SDHAF3, TEAD3, TIMELESS, TRMT5, VCAN
